Differentially Expressed Insoluble Proteins In Cerebral Cortex Of 12 Wk R6/2 Mice PXD004973
Mus musculus, Enrichr library HDSigDB Mouse 2021

Set type: gene signatures collected for Huntington's disease research
Resource: https://www.hdinhd.org/

Genes (1226):
Aak1, Aar2, Aass, Aatk, Abcb10, Abcb9, Abcf3, Acad11, Acad9, Acadsb, Acat2, Acin1, Aco2, Acot10, Acp1, Acsbg1, Acsl4, Acss1, Acss2, Actb, Actc1, Actg1, Actl6a, Actn2, Actr5,
Actr8, Acvr1b, Adam11, Adam23, Adcy9, Add3, Afap1l2, Agap3, Agfg2, Ago3, Agpat5, Ahcyl2, Aifm1, Aig1, Ak2, Ak3, Akap12, Akap5, Akap8l, Akap9, Akt3, Alb, Aldh18a1, Aldh1b1, Aldh1l2,
Aldh9a1, Aldoa, Aldob, Aldoc, Alg10, Alg12, Alg5, Als2, Amot, Ampd2, Anapc5, Anapc7, Angel2, Ank1, Ank2, Ankrd26, Anks1b, Ano10, Anxa5, Ap1m1, Ap1m2, Ap3m1, Ap5z1, Apba2, Apbb1,
Apbb1ip, Apeh, Apex1, Apmap, Aqr, Arcn1, Arfgap1, Arfgap3, Arglu1, Arhgap21, Arhgap23, Arhgap44, Arl3, Armcx1, Arpc1b, Arpc5l, Arpp21, Arrb2, Arsk, Arvcf, Ascc1, Ash1l, Asph, Atg101, Atic,
Atl3, Atmin, Atp13a1, Atp1a1, Atp1a2, Atp1a3, Atp1a4, Atp1b1, Atp2b2, Atp4a, Atp5pb, Atp6v0d1, Atp6v1a, Atp6v1b1, Atp6v1b2, Atp6v1f, Atp6v1g1, Atp6v1g2, Atr, Atrx, Aven, B4gat1, Bag3, Basp1, Bcam,
Bcas1, Bcl11a, Begain, Bfar, Bicd1, Bola2, Bpnt1, Bri3bp, Btbd17, Btbd8, C1qb, C1qbp, Cacna1g, Camk1, Camk1d, Camk2d, Camsap2, Camsap3, Cand2, Cap1, Capza2, Casp8ap2, Cavin2, Cbln1, Cbln2,
Cbln3, Cbr3, Cbx8, Ccdc167, Ccdc86, Ccdc88a, Ccnl2, Cct2, Cct4, Cct6a, Cct6b, Cdc16, Cdc42, Cdc50a, Cdh13, Cdh20, Cdk5r2, Cdyl, Cdyl2, Celf2, Celsr2, Cep170, Cep57, Cep68, Cep78,
Cers1, Cfap410, Cfl1, Chd5, Chd8, Chd9, Cherp, Chmp6, Chmp7, Chn1, Chordc1, Chpt1, Chrm3, Cisd2, Cit, Ciz1, Ckb, Ckm, Ckmt2, Clcn2, Clcn3, Clic1, Clic4, Cln8, Clpx,
Clvs1, Clybl, Cmc2, Cmip, Cmtm3, Cmtm5, Cndp2, Cnih4, Cnn2, Cnn3, Cnot9, Cntn1, Cntn4, Coch, Cog1, Col5a2, Commd10, Copg1, Cops7a, Cops8, Coq3, Coq8a, Coro1a, Coro7, Coxfa4,
Cpped1, Cpq, Cpsf3, Cpsf4, Crtc1, Crtc2, Csnk1g2, Cstf2t, Ctc1, Ctdspl2, Ctnna2, Ctsz, Cwc25, Cyb5b, Cyb5r1, Cyfip2, Cyth1, Czib, Dab2ip, Dach1, Dach2, Dact3, Dap3, Dbr1, Dcaf1,
Dcaf8, Dcbld2, Dcp2, Dcps, Dctn1, Dctn2, Dctn5, Dcxr, Ddah2, Ddo, Ddx39a, Dek, Dennd6b, Derl1, Des, Dgat1, Dhx36, Dimt1, Dip2a, Dip2c, Dipk1b, Dis3l2, Dlg3, Dmap1, Dmrt1,
Dnai1, Dnaja2, Dnaja3, Dnajb1, Dnajb4, Dnajc2, Dnajc7, Dnajc9, Dnpep, Dock9, Dpp3, Dpp6, Dpp7, Dpy30, Drg1, Dstn, Dusp10, Dusp28, Dyrk1a, Dyrk1b, Dysf, Ears2, Ebf1, Ebf2, Ebf3,
Eci3, Ecsit, Edf1, Eed, Eef1d, Eef2, Eefsec, Egflam, Ehd1, Ehd2, Ehhadh, Ehmt2, Eif3f, Eif3g, Eif3i, Eif3m, Eif4e2, Eif4g1, Eif4g3, Eif4h, Eif5a, Eif5a2, Eif6, Elf2, Elfn1,
Elmo1, Elovl7, Elp2, Elp4, Emc1, Emc6, Emc7, Eml3, Eno1b, Eno3, Epb41l1, Epb41l2, Ephx1, Epm2aip1, Eps15l1, Eps8l2, Erc1, Eri3, Erlin1, Erp44, Esd, Ethe1, Etnppl, Exd2, Exoc1,
Exoc4, Exoc6, Exog, Exosc2, Exosc9, F2, Fads1, Fads3, Fads6, Fam110a, Fam114a2, Fam241b, Fam98a, Fastkd2, Fbxl15, Fbxl3, Fbxo3, Fbxo7, Fcsk, Fgf13, Fibp, Fip1l1, Fkbp11, Fkbp15, Fkbp3,
Flad1, Flot1, Flot2, Fmc1, Fmr1, Fn1, Fnbp1, Foxo1, Frg1, Frmd8, Frs2, Fxyd1, G6pc3, Gab1, Gab2, Gabbr1, Gabrb2, Gabrg2, Galk1, Garem1, Gbe1, Gbf1, Gda, Gdpd1, Ggh,
Ggnbp2, Gigyf1, Gipc1, Gjc3, Gkap1, Glg1, Glo1, Glod4, Glrx, Glrx3, Gls, Gltp, Glud1, Glul, Gnal, Gnb1, Gnb2, Gnb3, Gnpda1, Gnpda2, Gnpnat1, Gns, Golga1, Golga7, Golph3,
Got2, Gpaa1, Gpatch4, Gpc1, Gpcpd1, Gpd1, Gpd1l, Gpd2, Gpn2, Gpr37, Gpr37l1, Gpr88, Gprc5b, Gprin3, Gpsm2, Gpt2, Gramd1a, Grb14, Gria3, Gria4, Gripap1, Grpel1, Gstt1, Gstz1, Gtf2e2,
Gtf3c3, Gtf3c4, Gtpbp10, Gtpbp8, Guf1, H2bc12, Hacd2, Hacl2, Hapln1, Hcn1, Hcn2, Hdac5, Hdac6, Hdac9, Hddc3, Heatr3, Hectd1, Hibch, Hint2, Hmga1, Hmgn2, Hnrnpd, Hnrnpdl, Hnrnpf, Hnrnph1,
Hnrnpk, Hnrnpl, Hnrnpu, Hp1bp3, Hsd17b4, Hspa12b, Hspa14, Hspa5, Hspa8, Hspa9, Hspbp1, Hspd1, Htra2, Hyls1, Hyou1, Iars2, Ift122, Igbp1, Ighg1, Igsf21, Ildr2, Ina, Inpp5e, Insrr, Ints13,
Ints5, Ints6, Ints7, Ipo13, Ipo4, Ipo8, Iqgap1, Irf2bp1, Irgq, Irs2, Ist1, Jade3, Jak2, Jakmip2, Jmjd6, Kank3, Kcnab2, Kcnip3, Kcnj3, Kcnt1, Keap1, Kif17, Kif1a, Kif1b, Kif1c,
Kif3a, Klc4, Klf13, Klhl22, Knop1, Krt16, Krt17, Krt23, Krt24, Krt25, Krt27, Krt28, Krt32, Krt33a, Krt36, Krt40, Krt72, Krt75, Krt8, Krt84, Krt85, Ktn1, Kyat3, L2hgdh, Lama2,
Lamtor1, Lamtor2, Lancl3, Lcp1, Ldb3, Ldha, Ldhb, Ldhc, Lemd3, Lgals8, Lgalsl2, Lgi2, Lgi4, Lmod1, Lrch3, Lrch4, Lrrc40, Lrrc41, Lrrc7, Lrsam1, Lrwd1, Lsg1, Lsm4, Ltv1, Lysmd1,
Macir, Mad1l1, Maged2, Magi2, Manba, Map1a, Map2k4, Mapk10, Mapk8, Mapk8ip1, Mapk8ip2, Marchf7, Marcks, Marcksl1, Marf1, Mark3, Mark4, Mat2b, Mbd2, Mbd3, Mbnl1, Mccc1, Mccc2, Mctp1, Mdh1,
Me2, Me3, Mecom, Mecr, Med12l, Med16, Med19, Med23, Med31, Mepe, Metap1, Mfn1, Mgst3, Mif, Mlf1, Mlip, Mllt1, Mmel1, Mmgt1, Mob4, Mobp, Mogs, Mon1a, Mpdu1, Mpp1,
Mras, Mrc2, Mrpl1, Mrpl11, Mrpl14, Mrpl15, Mrpl20, Mrpl28, Mrpl3, Mrpl37, Mrpl43, Mrpl45, Mrps2, Mrps33, Mrps9, Mrto4, Msantd4, Msl3, Msn, Msra, mt-Co3, Mta1, Mtcl1, Mtm1, Mtmr1,
Mtmr2, Mtmr7, Mtmr9, Mtpap, Mtus2, Mvb12a, Mvp, Mybbp1a, Myg1, Mylk, Myo18a, Myo9b, Nacc2, Nae1, Naf1, Naga, Nampt, Napa, Napg, Naprt, Nasp, Nat14, Naxd, Naxe, Ncbp2,
Nceh1, Nck1, Nckap1l, Ncor2, Ndfip2, Ndufa7, Ndufaf3, Ndufb10, Ndufb8, Ndufb9, Necab2, Nek7, Nemf, Nfs1, Ngly1, Nid1, Nipbl, Nme1, Nme2, Nme3, Nmnat1, Noc4l, Nol4, Nol4l, Nol6,
Nol7, Nono, Nop2, Nop9, Nos1, Nos1ap, Nostrin, Nova1, Npc2, Npm1, Nrf1, Nrip3, Nsdhl, Nubp2, Nudt12, Nudt16, Nudt3, Nufip1, Numa1, Nup155, Nup160, Nup188, Nup210, Oga, Omp,
Opa1, Orc5, Ormdl1, Ormdl2, Ormdl3, Osbpl11, Oscp1, Osgep, Oxnad1, P2ry12, Pabpc1, Pabpc1l, Pabpc5, Pabpn1, Paics, Pank2, Panx2, Paqr4, Pard3b, Parn, Pars2, Parva, Patj, Pbp2, Pbrm1,
Pcca, Pccb, Pcdh1, Pcmtd2, Pcnx3, Pdcd11, Pdcd6ip, Pdcd7, Pde1c, Pde8b, Pdf, Pdha1, Pdha2, Pdia6, Pdk2, Pdk4, Pdlim5, Pdlim7, Pdpk1, Pdpr, Pdzd4, Pex14, Pex2, Pex6, Pfdn5,
Pfkm, Pfkp, Pfn3, Pgk1, Pgk2, Pgls, Pgm3, Pgp, Phax, Phc3, Phf1, Phf10, Phf20, Phf3, Phlda3, Phldb1, Pi4kb, Pigb, Pikfyve, Pin1rt1, Pin4, Pip4k2a, Pip4p1, Pitpnm1, Pkm,
Pkn2, Pla2g15, Plaa, Plbd2, Plcd3, Plekhh3, Plgrkt, Plin5, Pllp, Plp2, Plpbp, Plpp6, Plpp7, Plppr2, Plscr1, Plxdc2, Plxnc1, Pnkp, Pno1, Ppil3, Ppip5k2, Ppm1d, Ppp1r13b, Ppp1r14c, Ppp1r17,
Ppp1r2, Ppp6c, Ppp6r3, Pptc7, Ppwd1, Prcp, Prdx1, Prdx3, Prdx5, Prdx6, Preb, Prep, Prkar1a, Prkar1b, Prkcb, Prkd1, Prkd3, Prkra, Prmt3, Prodh, Proz, Prpf3, Prpf4, Prpf40a, Prr14,
Psip1, Psma1, Psma4, Psma5, Psma6, Psma7, Psma8, Psmb3, Psmc1, Psmd13, Psmg3, Ptbp3, Pten, Ptges2, Ptms, Ptpn11, Ptpn4, Ptrh2, Pus7, Rab12, Rab13, Rab21, Rab23, Rab26, Rab27b,
Rab30, Rab34, Rab3a, Rab3b, Rab43, Rab4b, Rabggta, Rabl3, Rac1, Raly, Ranbp17, Ranbp6, Rapgef5, Raph1, Rasal1, Rasal2, Rasgrf2, Rasgrp1, Rasgrp2, Rb1cc1, Rbfox1, Rbfox2, Rbm22, Rbm39, Rbm7,
Rbmx, Rbmxl1, Rcc2, Rcor1, Reln, Retreg2, Rgma, Rgs6, Rhbdd1, Rhot1, Rif1, Riok3, Rmc1, Rmdn1, Rnase4, Rnf112, Rnf121, Rnf126, Rnf14, Rpap1, Rpf2, Rph3a, Rpl12, Rpl17, Rpl23a,
Rpl26, Rpl27, Rpl35rt, Rpl36a, Rpl36al, Rpl5, Rpl7l1, Rprd1b, Rps14, Rps15, Rps18, Rps20, Rps21, Rps27l, Rps3, Rps5, Rps6ka2, Rps6ka4, Rps8, Rps9, Rpsa, Rpusd4, Rragc, Rrbp1, Rsl24d1,
Rsrc1, Rtca, Rtn1, Rusc1, Sae1, Samhd1, Sar1a, Sar1b, Sbk1, Scamp4, Sccpdh, Scn8a, Sdha, Sec13, Sec22a, Sec23a, Sec61a2, Sec61b, Selenbp1, Selenoi, Sema7a, Septin2, Septin3, Septin8, Serinc1,
Sestd1, Setd1b, Sez6l2, Sf3b3, Sfpq, Sfr1, Sgpp1, Sh3bgrl, Sh3bp4, Sh3rf2, Sh3rf3, Shisa4, Shisa6, Shkbp1, Sik3, Sipa1l3, Slc12a6, Slc12a7, Slc12a9, Slc22a4, Slc25a11, Slc25a13, Slc25a14, Slc25a15, Slc25a20,
Slc25a22, Slc25a3, Slc25a32, Slc25a44, Slc25a46, Slc26a6, Slc30a6, Slc35b2, Slc35d1, Slc43a2, Slc6a5, Slc7a11, Slc7a14, Slc7a5, Slit3, Smarca2, Smarcb1, Smarcc2, Smarcd2, Smg8, Smtn, Snap25, Snapc1, Snca, Snrnp40,
Snrpd2, Snta1, Sntb2, Snu13, Snx1, Snx19, Snx33, Snx4, Snx5, Sod1, Sorbs1, Sorbs3, Sowaha, Sp110, Sp9, Spaca9, Sparc, Spast, Spcs1, Spcs3, Sphk2, Spns1, Spp2, Spry2, Spryd7,
Sptb, Sqor, Srgap2, Srp72, Srsf2, Srsf6, Srsf7, Ssr3, Ssr4, Ssrp1, Stard3nl, Steap2, Stk11, Stk31, Stk32a, Strap, Strip2, Stt3a, Stub1, Stx18, Stx6, Suclg2, Sugt1, Sumo3, Sv2c,
Sympk, Synj2, Synpo, Syp, Syt10, Syt6, Tab3, Taf8, Tagln2, Tanc1, Tars2, Tasor, Tbc1d23, Tbcb, Tbk1, Tbl2, Tbrg4, Tceal1, Tcp11l1, Tenm1, Tenm2, Tenm3, Tfg, Tgs1, Them4,
Thnsl1, Thoc1, Thumpd1, Thy1, Timcc, Timm17b, Timm23, Timmdc1, Tjp1, Tln2, Tlr8, Tm9sf4, Tmed10, Tmeff2, Tmem120a, Tmem126b, Tmem135, Tmem143, Tmem14c, Tmem198, Tmem266, Tmem38b, Tmpo, Tmsb10, Tnks,
Tnpo1, Tnpo2, Tnr, Tomm20, Tomm5, Tomm6, Tomm7, Top3b, Topors, Tor1a, Tpi1, Tpm3, Tppp3, Tram1l1, Trappc12, Trim32, Trim33, Trip12, Tro, Trpc4ap, Tsc1, Tsfm, Tsn, Tsnax, Tspyl4,
Ttc8, Ttc9b, Ttf1, Ttll12, Tuba8, Tubb4a, Tubb6, Tubgcp4, Tut1, Twf2, Txndc17, Txndc9, Txnl1, Tyk2, U2af2, Uap1l1, Uba2, Ube2r2, Ube3b, Ube4b, Ubl7, Ubr4, Ubxn1, Ulk1, Ulk2,
Unk, Upf1, Uqcc1, Uqcrb, Uqcrq, Urb1, Use1, Usp21, Usp3, Usp9x, Usp9y, Utp3, Utp6, Uvrag, Vapa, Vav3, Vdac3, Vim, Vps26b, Vps29, Vps33a, Vps4a, Vps52, Vrk1, Vsig8,
Vwa7, Vwf, Wdfy3, Wdr3, Wdr45b, Wdr46, Wdr6, Wdr7, Xpo4, Xpo6, Xpot, Xxylt1, Yipf4, Ywhab, Ywhag, Ywhaq, Ywhaz, Zbtb18, Zc3h8, Zcchc17, Zcchc8, Zdhhc13, Zeb2, Zfpm2, Zfyve21,
Zyx
